Organism: Homo sapiens
Source: Harmonizome dataset LINCS L1000 CMAP Signatures of Differentially Expressed Genes for Small Molecules
Set type: small molecule perturbation
Association: gene-small molecule associations by differential expression of gene following small molecule perturbation
Measurement: gene expression by L1000 assay

Increased expression (33):
THBS1, TNNT1, ERBB3, CDKN1C, ERBB2, KLHL24, HBP1, MDK, SOX4, TST, SLC44A4, SKAP2, BNIP3L, CCNG1, 1060P11.3, RAP1GAP, VCAN, FOXO4, TUBA1A, H2AC6, HSD17B11, GNB5, MVP, APBB2, ARMCX1,
WIPI1, MAP1LC3B, GPX4, LXN, HERPUD1, GSTP1, TNFSF10, CCNG2

Decreased expression (34):
- ACTN1 (actinin alpha 1)
- ALG8 (ALG8 alpha-1,3-glucosyltransferase)
- BOP1 (BOP1 ribosomal biogenesis factor)
- CCND1 (cyclin D1)
- CDC25A (cell division cycle 25A)
- COL3A1 (collagen type III alpha 1 chain)
- COL4A6 (collagen type IV alpha 6 chain)
- CPE (carboxypeptidase E)
- CTPS1 (CTP synthase 1)
- EGR2 (early growth response 2)
- ELP1 (elongator acetyltransferase complex subunit 1)
- EPB41L4B (erythrocyte membrane protein band 4.1 like 4B)
- FHL2 (four and a half LIM domains 2)
- FOSL1 (FOS like 1, AP-1 transcription factor subunit)
- GEM (GTP binding protein overexpressed in skeletal muscle)
- HES1 (hes family bHLH transcription factor 1)
- HSD17B10 (hydroxysteroid 17-beta dehydrogenase 10)
- IGFBP7 (insulin like growth factor binding protein 7)
- IGKC (immunoglobulin kappa constant)
- IKZF1 (IKAROS family zinc finger 1)
- KRT15 (keratin 15)
- MXRA7 (matrix remodeling associated 7)
- NME1 (NME/NM23 nucleoside diphosphate kinase 1)
- NOLC1 (nucleolar and coiled-body phosphoprotein 1)
- NOP16 (NOP16 nucleolar protein)
- ODC1 (ornithine decarboxylase 1)
- PHLDA2 (pleckstrin homology like domain family A member 2)
- PUS7 (pseudouridine synthase 7)
- RPP40 (ribonuclease P/MRP subunit p40)
- S100A8 (S100 calcium binding protein A8)
- SCG2 (secretogranin II)
- SLC6A14 (solute carrier family 6 member 14)
- TNC (tenascin C)
- UBE3C (ubiquitin protein ligase E3C)

Gene set: BRD-A11678676_-666_HT29_6.0_h_10.0_um
